Organism: Homo sapiens
Source: Harmonizome dataset NIBR DRUG-seq U2OS MoA Box Gene Expression Profiles
Set type: drug perturbation
Association: gene-drug perturbation associations by differential expression of gene following drug perturbation
Measurement: gene expression by RNA-seq

Increased expression (2):
- RPL31 (ribosomal protein L31)
- TRMT112 (tRNA methyltransferase activator subunit 11-2)

Decreased expression (2):
MYL6, RXYLT1

Gene set: BA-86-YY52_1uM
Dose=1uM, (2S,7R)-4-methyl-4,9-diazatetracyclo[7.6.1.02,7.012,16]hexadeca-1(15),12(16),13-triene, 5-HT2C Antagonists;5-HT2B Antagonists targeting HTR2B, HTR2C (Novartis, 14988831)
Link: https://pubchem.ncbi.nlm.nih.gov/compound/14988831
